Organism: Homo sapiens
Source: Enrichr library LINCS L1000 Chem Pert
Set type: genes differentially expressed after treatment with a drug or compound
Resource: https://clue.io/

Up-regulated or higher (48):
- AASS (aminoadipate-semialdehyde synthase)
- ACTR5 (actin related protein 5)
- ADAM11 (ADAM metallopeptidase domain 11)
- ADSL (adenylosuccinate lyase)
- AGO2 (argonaute RISC catalytic component 2)
- AK2 (adenylate kinase 2)
- AMDHD2 (amidohydrolase domain containing 2)
- AOX1 (aldehyde oxidase 1)
- APBB2 (amyloid beta precursor protein binding family B member 2)
- APOB (apolipoprotein B)
- ARID5B (AT-rich interaction domain 5B)
- ASPN (asporin)
- BOP1 (BOP1 ribosomal biogenesis factor)
- BORCS6 (BLOC-1 related complex subunit 6)
- CALU (calumenin)
- CAPN10 (calpain 10)
- CCNF (cyclin F)
- CDC42EP1 (CDC42 effector protein 1)
- CLDN7 (claudin 7)
- CLEC4A (C-type lectin domain family 4 member A)
- CTRL (chymotrypsin like)
- DCAF11 (DDB1 and CUL4 associated factor 11)
- DECR1 (2,4-dienoyl-CoA reductase 1)
- DMAC2L (distal membrane arm assembly component 2 like)
- EBP (EBP cholestenol delta-isomerase)
- EP300 (EP300 lysine acetyltransferase)
- FBL (fibrillarin rRNA 2'-O-methyltransferase)
- FDFT1 (farnesyl-diphosphate farnesyltransferase 1)
- FLJ42627 (uncharacterized LOC645644)
- GOSR1 (golgi SNAP receptor complex member 1)
- GPR137 (G protein-coupled receptor 137)
- HDAC6 (histone deacetylase 6)
- JPT2 (Jupiter microtubule associated homolog 2)
- KCNF1 (potassium voltage-gated channel modifier subfamily F member 1)
- LAP3 (leucine aminopeptidase 3)
- LOXL1 (lysyl oxidase like 1)
- MAP2K5 (mitogen-activated protein kinase kinase 5)
- OXA1L (OXA1L mitochondrial inner membrane insertase)
- PSMB10 (proteasome 20S subunit beta 10)
- PTK2B (protein tyrosine kinase 2 beta)
- RAC2 (Rac family small GTPase 2)
- RAD51C (RAD51 paralog C)
- RASGRF1 (Ras protein specific guanine nucleotide releasing factor 1)
- REEP5 (receptor accessory protein 5)
- SMNDC1 (survival motor neuron domain containing 1)
- SPAG7 (sperm associated antigen 7)
- SYNGR3 (synaptogyrin 3)
- USP14 (ubiquitin specific peptidase 14)

Down-regulated or lower (44):
ABHD5 ABR AFF1 AKR1C1 ALDH3A2 AP1S1 ARHGAP29 ATP6V0A1 ATP8B2 ATXN2L BPESC1 CADM4 CDK2 CHCHD7 CTNNA1 DNAJC9 DNASE2 EID1 GAS2L1 HSPA1L IFNGR1 IL1R1 ITFG1 ITGB5 KCNJ16
KYAT3 LASP1 LBP LHFPL6 LILRB2 LTA MAPK13 MIIP MKKS NABP2 NOS2 NRP1 POLR1E RAB27A RABEPK RASA1 WBP1L ZNF355P ZNF91

Gene list: CPC014 MCF7 6H-ei-332-10.0
